Organism: Homo sapiens
Source: Harmonizome dataset Carcinogenome Chemical Perturbation Carcinogenicity Signatures
Set type: small molecule perturbation
Association: gene-small molecule perturbation associations by differential expression of gene following small molecule perturbation
Measurement: gene expression by L1000 assay

Increased expression (55):
- FKBP14 (FKBP prolyl isomerase 14)
- KLHDC2 (kelch domain containing 2)
- AGR2 (anterior gradient 2, protein disulphide isomerase family member)
- PPARG (peroxisome proliferator activated receptor gamma)
- FCHO1 (FCH and mu domain containing endocytic adaptor 1)
- CNRIP1 (cannabinoid receptor interacting protein 1)
- NUCB2 (nucleobindin 2)
- HBA1 (hemoglobin subunit alpha 1)
- CTNNAL1 (catenin alpha like 1)
- MLLT11 (MLLT11 transcription factor 7 cofactor)
- EVL (Enah/Vasp-like)
- PNKP (polynucleotide kinase 3'-phosphatase)
- LYN (LYN proto-oncogene, Src family tyrosine kinase)
- STAT5B (signal transducer and activator of transcription 5B)
- LGMN (legumain)
- STX11 (syntaxin 11)
- CCP110 (centriolar coiled-coil protein 110)
- NUDT9 (nudix hydrolase 9)
- HBB (hemoglobin subunit beta)
- GHR (growth hormone receptor)
- P3H4 (prolyl 3-hydroxylase family member 4 (inactive))
- ENTPD3 (ectonucleoside triphosphate diphosphohydrolase 3)
- ARHGEF12 (Rho guanine nucleotide exchange factor 12)
- PRR7 (proline rich 7, synaptic)
- GLRX (glutaredoxin)
- APOE (apolipoprotein E)
- WASF3 (WASP family member 3)
- YKT6 (YKT6 vesicular SNARE protein)
- BZW2 (basic leucine zipper and W2 domains 2)
- SERPINE1 (serpin family E member 1)
- PDIA6 (protein disulfide isomerase family A member 6)
- DUSP11 (dual specificity phosphatase 11)
- THAP4 (THAP domain containing 4)
- KDELR3 (KDEL endoplasmic reticulum protein retention receptor 3)
- ITGA5 (integrin subunit alpha 5)
- AGTR1 (angiotensin II receptor type 1)
- NBAS (NBAS subunit of NRZ tethering complex)
- HMGA2 (high mobility group AT-hook 2)
- CCDC169-SOHLH2 (CCDC169-SOHLH2 readthrough)
- NRDC (nardilysin convertase)
- SIX6 (SIX homeobox 6)
- EGR1 (early growth response 1)
- P4HTM (prolyl 4-hydroxylase, transmembrane)
- SOX2 (SRY-box transcription factor 2)
- MYC (MYC proto-oncogene, bHLH transcription factor)
- ZNF514 (zinc finger protein 514)
- PPP1CC (protein phosphatase 1 catalytic subunit gamma)
- PSD3 (pleckstrin and Sec7 domain containing 3)
- FAF1 (Fas associated factor 1)
- APMAP (adipocyte plasma membrane associated protein)
- MAMLD1 (mastermind like domain containing 1)
- PLOD2 (procollagen-lysine,2-oxoglutarate 5-dioxygenase 2)
- TG (thyroglobulin)
- DNAAF11 (dynein axonemal assembly factor 11)
- PARP1 (poly(ADP-ribose) polymerase 1)

Decreased expression (71):
- KIF14 (kinesin family member 14)
- TUBA4A (tubulin alpha 4a)
- GRWD1 (glutamate rich WD repeat containing 1)
- ATP6V0B (ATPase H+ transporting V0 subunit b)
- CIAPIN1 (cytokine induced apoptosis inhibitor 1)
- XPNPEP1 (X-prolyl aminopeptidase 1)
- GOLT1B (golgi transport 1B)
- SLC7A5 (solute carrier family 7 member 5)
- CREB1 (cAMP responsive element binding protein 1)
- RNF167 (ring finger protein 167)
- CRK (CRK proto-oncogene, adaptor protein)
- COG2 (component of oligomeric golgi complex 2)
- DNAJB1 (DnaJ heat shock protein family (Hsp40) member B1)
- ADRB2 (adrenoceptor beta 2)
- KRT14 (keratin 14)
- PFN1 (profilin 1)
- TCEA2 (transcription elongation factor A2)
- ALDH7A1 (aldehyde dehydrogenase 7 family member A1)
- BCL7B (BAF chromatin remodeling complex subunit BCL7B)
- RCOR3 (REST corepressor 3)
- CLPX (caseinolytic mitochondrial matrix peptidase chaperone subunit X)
- EIF5 (eukaryotic translation initiation factor 5)
- KIF18A (kinesin family member 18A)
- VDAC1 (voltage dependent anion channel 1)
- CD44 (CD44 molecule (IN blood group))
- SH3D19 (SH3 domain containing 19)
- SLC35B1 (solute carrier family 35 member B1)
- EXOC5 (exocyst complex component 5)
- YJU2B (YJU2 splicing factor homolog B)
- FBXO28 (F-box protein 28)
- FPGS (folylpolyglutamate synthase)
- RNASE7 (ribonuclease A family member 7)
- CNIH4 (cornichon family member 4)
- TM9SF3 (transmembrane 9 superfamily member 3)
- NDUFB7 (NADH:ubiquinone oxidoreductase subunit B7)
- SGK1 (serum/glucocorticoid regulated kinase 1)
- MPC2 (mitochondrial pyruvate carrier 2)
- PAF1 (PAF1 component of Paf1/RNA polymerase II complex)
- HSD17B10 (hydroxysteroid 17-beta dehydrogenase 10)
- RPS5 (ribosomal protein S5)
- ELOVL6 (ELOVL fatty acid elongase 6)
- ZNF45 (zinc finger protein 45)
- SLC2A6 (solute carrier family 2 member 6)
- TAF1A (TATA-box binding protein associated factor, RNA polymerase I subunit A)
- UQCR10 (ubiquinol-cytochrome c reductase, complex III subunit X)
- RBM34 (RNA binding motif protein 34)
- CYCS (cytochrome c, somatic)
- CIRBP (cold inducible RNA binding protein)
- BABAM1 (BRISC and BRCA1 A complex member 1)
- GADD45B (growth arrest and DNA damage inducible beta)
- CMAS (cytidine monophosphate N-acetylneuraminic acid synthetase)
- INSIG1 (insulin induced gene 1)
- HTD2 (hydroxyacyl-thioester dehydratase type 2)
- HMG20B (high mobility group 20B)
- CGRRF1 (cell growth regulator with ring finger domain 1)
- GIN1 (gypsy retrotransposon integrase 1)
- FAM32A (family with sequence similarity 32 member A)
- ASPM (assembly factor for spindle microtubules)
- MYZAP (myocardial zonula adherens protein)
- RFC2 (replication factor C subunit 2)
- NLRP2B (NLR family pyrin domain containing 2B)
- KANSL1 (KAT8 regulatory NSL complex subunit 1)
- NOTCH1 (notch receptor 1)
- TNFAIP8L2-SCNM1 (TNFAIP8L2-SCNM1 readthrough)
- PLSCR3 (phospholipid scramblase 3)
- IL17RA (interleukin 17 receptor A)
- TAF9B (TATA-box binding protein associated factor 9b)
- HSD17B7 (hydroxysteroid 17-beta dehydrogenase 7)
- PRR15L (proline rich 15 like)
- LOC112694756 (uncharaterized LOC112694756)
- ANAPC15 (anaphase promoting complex subunit 15)

Gene set: CRCGN015_MCF10A.TP53.M_24H:H04
DMBA 99.96 um perturbation at 24 h in MCF10A.TP53.M (Carcinogenome)
